Set: BRD-K35614154
Species: Homo sapiens
Database: Harmonizome dataset LINCS L1000 CMAP Chemical Perturbation Consensus Signatures
Set type: small molecule perturbation
Association: gene-small molecule associations by differential expression of gene following small molecule perturbation
Measurement: gene expression by L1000 assay

Increased expression (202):
PARP16 APH1B VAPB POLDIP2 MYD88 AGPAT3 AKAP3 RXRA RIBC2 SLC2A8 RNASEL RWDD2B PRELP ZSCAN31 STIMATE ASF1B GFUS IRF5 ADAP1 DEDD NADK ZDHHC4 PMS2P5 MTCH2 FOXG1
TREM1 TST CCNO PIK3R1 ILK PMS2P3 GLUL CHAF1B CDT1 GCHFR ANKRD36 DCAF11 DEF8 RABL6 ZFP64 SLC67A1-AS FGFR3 PHEX P2RX2 CTPS2 TOX4 GPRIN2 OAZ2 HPSE MTMR4
OXSM ELP5 NDC1 SPAG4 PTCRA MYBPC3 CPD PSMC1 RWDD2A TAAR5 WNT4 FUCA1 H2AC25 ZNF16 CATSPERB ONECUT1 HERC5 ZBTB48 SAMD9 IL10RB PRKG2 FURIN RPL17 PEX11A GSTM1
SIDT1 CORT GNAL YIPF2 C5AR1 CENPA GPR137 PYGB MKI67 OMG EIF2AK2 TTLL3 ALS2CL MNX1 BECN1 SPR HOXD11 FOXJ2 SP4 MAP3K5 ALOX5 CENPM CLIC3 INSL4 NOL4
CKAP2 APOL6 GPM6A IRS2 PLPPR2 DOLPP1 TRIM25 MOSPD3 IPO8 PYCR1 ATP6V1F PLK1 ASCC1 NR2E1 N4BP2L2 FAM53B EHF POM121L9P PIGB RPL10L PDE8B DPF1 TGM5 GAPDHS CYP4F12
PIK3R3 WDR41 PDXK KDELR2 GLE1 PPP1R1A DPP6 BRWD1 INF2 SLC25A23 SLC39A9 EMC9 BLMH GPX4 POLR2L ADAM29 BCORL1 ZC2HC1C ZBED1 GPC1 FOXC1 STARD7 SIL1 ENTPD6 NPL
CBY1 GAD2 RPS4X CHMP4A SSNA1 RNF141 PSMA4 LRP3 C21orf91 HNF1A SCN2A LY6E NRGN RPL21 CRB1 ADCY6 RPL30 TMEM127 GABPA PLD1 LTF ERMP1 SQOR NOS1AP TSPAN1
SLC22A14 PGD FBXO9 SPAG1 BMP8A IRAK4 RYR2 IDUA GSTM2 SWAP70 AP3S2 ASF1A SLC1A5 TMEM45A PCSK1N ACVR2B ITCH HOXD10 PLCG2 SS18L2 PIR PTBP3 CCDC186 SPDEF PIP5K1B
PDCD4 IKBKG

Decreased expression (254):
DUSP6, SPRY4, MCAM, SPRY2, IGF2BP2, KDR, PFN1, IL11, GPR20, NES, MACF1, COL6A1, KCTD12, TMEM204, OGFOD1, NOL10, HMGA2, OLFML3, RAB7A, ZNF154, ERC1, USP10, SFSWAP, PCDH17, MYBPC2,
SEM1, WWC3, AVL9, RGS5, PXDN, SPRY1, CCND1, TOX, MAN2A1, ZMIZ1, VIM, TRIO, IFNA6, KLF7, STAB1, PUS1, TNIP2, KRT1, RND3, SCARF1, VCL, ANKS1A, ITGA4, ADGRL2, SOWAHC,
DDR2, LIMA1, WDR45B, YRDC, ZFP36, DCC, TIMP3, FOSL1, FOXF1, NLGN1, ARMCX2, FTSJ1, LOXL2, BRIX1, PRKCQ, RNF44, JMJD1C, ARHGEF40, PPFIA1, HNRNPA3, BHMT2, TBCB, ACSS3, SPATS2L, ITGAV,
STAT6, KCNH6, DUSP5, HADHB, DDX19A, PCDH12, CCNJL, HGF, KRT75, PDS5A, MYF5, FADD, ATP1B4, NEUROD1, TTC28, BYSL, FAM131A, MAB21L1, PARL, PAK2, KRTAP4-7, CUBN, NAA40, ADGRA2, CCN2,
ICAM1, STX2, COG7, COL1A1, GNG12, TLE1, SAMD4A, PTPRG, UBE3B, PAFAH1B1, CLIP1, H3-4, PTPN11, TRPM3, CMA1, ABLIM3, FGF14, GALNT6, OLFML2A, NGFR, MCM2, ZNF423, RTN4, DYNC1LI2, SPARCL1,
CHD9, ACTA1, PGS1, ADGRF5, BCCIP, SNHG3, OPA1, CER1, PLK2, RIC3, RET, OGDHL, WDR3, MED17, ABL2, GOSR2, ATP2A2, ACTC1, SMARCA1, PHACTR2, CD248, CUTA, MYL9, SF3B1, PPRC1,
ZIC3, GMEB2, MMP2, FAIM, GDNF, PDE1C, CST1, DDX5, FLNC, PIP, IGF2R, PTPRE, COL6A2, DCHS1, KERA, SERPINB1, KCNJ9, CFDP1, MMS19, RBM28, STX6, DCAF1, CYP26B1, HNRNPK, DZIP3,
SPRED2, PHF24, CRABP2, NABP1, RNF4, C1orf21, FSTL1, LDB2, MCFD2, MAPK7, ANK2, ADAMTS1, SCN11A, DCHS2, CXCR4, ENAH, SLC20A1, EZR, NOP16, TRHDE, RCAN2, MTRR, VPS8, HELZ, NTF3,
ADAM12, NOP2, AGAP1, ACE2, ADGRL4, BBS9, PTP4A2, EDNRB, PSG9, IL3, CRX, SPANXD, TNNI1, NALF1, COL13A1, CD3D, SLC17A3, ABLIM1, LGALS1, TSC22D2, KRT34, UTP25, TMEFF1, NUP153, POU5F1P3,
MAFF, RAP1A, BMS1, COL6A3, PROM1, TAC1, S100A6, CXCL14, TASOR2, SLC25A24, CD34, UTP18, PXN, PANX1, LASP1, GUCY1A2, RAB1B, SOX9, TRPC5, SMYD2, JARID2, CDC42BPA, DDAH2, PHC2, ALDH1A3,
KIF3B, SSUH2, RUNX1T1, SH2B3
